# Uridine_KATO III

Organism: Homo sapiens
Source: Harmonizome dataset Tahoe Therapeutics Tahoe 100M Perturbation Atlas
Set type: drug perturbation
Association: gene-drug perturbation associations by differential expression of gene following drug perturbation
Measurement: gene expression by RNA-seq

Uridine perturbation in KATO III cell line (Tahoe Therapeutics)

Increased expression (100):
FGFR2, MYH9, HSP90B1, EIF1, TMSB4X, SPTBN1, KRT18, DSPP, CEACAM5, LMO7, PPP1R15A, HYOU1, NFE2L1, EZR, PLEC, HSP90AB1, HNRNPA2B1, CALM2, CALR, PGK1, ANXA1, SRRM2, B2M, KDM3A, EMP1,
PDIA4, SPTAN1, ARL6IP1, GFPT1, HSPA8, FAT1, PABPC1, AHNAK, CEACAM6, KRT8, HUWE1, NUMA1, CPNE1, TPI1, YWHAZ, PDIA6, EIF4A2, LOC102724023, TOP2A, SET, BNIP3L, RAD21, SYNE2, SRPRA, MYOF,
YWHAE, MYL6, ANLN, SF3B2, RNF213, SF3B1, LRRC59, HMGB2, DST, DSCAM, TMF1, ITPRID2, SUN1, SMC1A, RPS2, CTTN, RPL3, SLC38A2, RRBP1, NCOR2, SSR1, HNRNPA1, CTNND1, GOLGA3, TTC3,
LAMB3, USP9X, PRSS23, ARGLU1, NARS1, PPL, ATP1B1, KRT17, APP, IGF2BP2, MBNL2, EPCAM, ASPH, TPM3, CALCOCO2, DDIT4, EIF4H, RSL1D1, DNAJA1, RPS3, XPOT, APLP2, HDLBP, MYH14, AHR

Decreased expression (100):
- NPSR1 (neuropeptide S receptor 1)
- GAPDH (glyceraldehyde-3-phosphate dehydrogenase)
- MAML2 (mastermind like transcriptional coactivator 2)
- GMDS (GDP-mannose 4,6-dehydratase)
- POTEF (POTE ankyrin domain family member F)
- TMSB10 (thymosin beta 10)
- ANXA2 (annexin A2)
- HSP90AA1 (heat shock protein 90 alpha family class A member 1)
- FTH1 (ferritin heavy chain 1)
- HMGA1 (high mobility group AT-hook 1)
- GPRC5A (G protein-coupled receptor class C group 5 member A)
- NDRG1 (N-myc downstream regulated 1)
- RAB7A (RAB7A, member RAS oncogene family)
- BCL2L1 (BCL2 like 1)
- PPDPF (pancreatic progenitor cell differentiation and proliferation factor)
- C6orf132 (chromosome 6 open reading frame 132)
- RPS6 (ribosomal protein S6)
- CEMIP (cell migration inducing hyaluronidase 1)
- P4HB (prolyl 4-hydroxylase subunit beta)
- SH3RF1 (SH3 domain containing ring finger 1)
- RPL35A (ribosomal protein L35a)
- JUP (junction plakoglobin)
- TBL1XR1 (TBL1X/Y related 1)
- AGAP1 (ArfGAP with GTPase domain, ankyrin repeat and PH domain 1)
- WWC1 (WW and C2 domain containing 1)
- ITGB4 (integrin subunit beta 4)
- LCN2 (lipocalin 2)
- ATXN1 (ataxin 1)
- RPLP1 (ribosomal protein lateral stalk subunit P1)
- PRSS3 (serine protease 3)
- RPS25 (ribosomal protein S25)
- SPINT2 (serine peptidase inhibitor, Kunitz type 2)
- GPX2 (glutathione peroxidase 2)
- CLDN4 (claudin 4)
- ITGA2 (integrin subunit alpha 2)
- RPS24 (ribosomal protein S24)
- AVL9 (AVL9 cell migration associated)
- FGD4 (FYVE, RhoGEF and PH domain containing 4)
- RPS21 (ribosomal protein S21)
- PPARG (peroxisome proliferator activated receptor gamma)
- IMMP2L (inner mitochondrial membrane peptidase subunit 2)
- ATP5F1B (ATP synthase F1 subunit beta)
- HMGB1 (high mobility group box 1)
- DEK (DEK proto-oncogene)
- TMEM123 (transmembrane protein 123)
- RPL9 (ribosomal protein L9)
- ATF5 (activating transcription factor 5)
- NHERF1 (NHERF family PDZ scaffold protein 1)
- EEPD1 (endonuclease/exonuclease/phosphatase family domain containing 1)
- DIAPH2 (diaphanous related formin 2)
- PTBP3 (polypyrimidine tract binding protein 3)
- DLG1 (discs large MAGUK scaffold protein 1)
- RPL28 (ribosomal protein L28)
- YAP1 (Yes1 associated transcriptional regulator)
- LGALS3BP (galectin 3 binding protein)
- IFI27 (interferon alpha inducible protein 27)
- FNDC3B (fibronectin type III domain containing 3B)
- PTPN12 (protein tyrosine phosphatase non-receptor type 12)
- VEGFA (vascular endothelial growth factor A)
- PFN1 (profilin 1)
- TTYH3 (tweety family member 3)
- FASN (fatty acid synthase)
- PLSCR1 (phospholipid scramblase 1)
- SERPINB1 (serpin family B member 1)
- UBE2R2 (ubiquitin conjugating enzyme E2 R2)
- PIAS1 (protein inhibitor of activated STAT 1)
- TNRC18 (trinucleotide repeat containing 18)
- ZNF292 (zinc finger protein 292)
- WARS1 (tryptophanyl-tRNA synthetase 1)
- S100A6 (S100 calcium binding protein A6)
- LAMA5 (laminin subunit alpha 5)
- MUC1 (mucin 1, cell surface associated)
- ANXA11 (annexin A11)
- SLC2A1 (solute carrier family 2 member 1)
- CCNL1 (cyclin L1)
- SREBF2 (sterol regulatory element binding transcription factor 2)
- RPL30 (ribosomal protein L30)
- CBX3 (chromobox 3)
- CHCHD2 (coiled-coil-helix-coiled-coil-helix domain containing 2)
- LPP (LIM domain containing preferred translocation partner in lipoma)
- SLC6A14 (solute carrier family 6 member 14)
- PTEN (phosphatase and tensin homolog)
- PUM2 (pumilio RNA binding family member 2)
- HLA-B (major histocompatibility complex, class I, B)
- UBE2H (ubiquitin conjugating enzyme E2 H)
- TAPBP (TAP binding protein)
- SLCO1B3 (solute carrier organic anion transporter family member 1B3)
- SREK1 (splicing regulatory glutamic acid and lysine rich protein 1)
- RPS16 (ribosomal protein S16)
- WWOX (WW domain containing oxidoreductase)
- BIRC6 (baculoviral IAP repeat containing 6)
- TNS4 (tensin 4)
- CHKA (choline kinase alpha)
- PRKCA (protein kinase C alpha)
- TRA2B (transformer 2 beta homolog)
- LRP5 (LDL receptor related protein 5)
- FOSL1 (FOS like 1, AP-1 transcription factor subunit)
- IFITM1 (interferon induced transmembrane protein 1)
- LY6E (lymphocyte antigen 6 family member E)
- ZNF609 (zinc finger protein 609)
